Organism: Homo sapiens
Source: Enrichr library L1000 Kinase and GPCR Perturbations
Set type: genes differentially expressed after knockdown, knockout, mutation or overexpression of the named gene
Resource: https://clue.io/

Up-regulated or higher (300):
TNFSF11, PKD2L1, ADAMTSL2, GYPB, CDX4, PRM1, MAGEL2, CABP2, DEFB126, HS3ST3B1, ASMTL-AS1, COTL1, FBXL18, SLC18A3, KIF25-AS1, CRH, AVPR1B, RAD21L1, TNN, GRK3, LHX5, MYO5A, FAM215A, RREB1, SLC6A2,
RAB40AL, MAP3K13, WDR59, ZXDB, CACNA1B, PAX3, ADRA1A, PCDHA5, LSR, MAST1, WNT6, SCAND2P, PDE11A, DNAJC15, ZNF219, UCN, GABRG3, P2RY1, CRYBG2, IFNA6, ZNF385D, CXCL2, NPAS1, CADM4, PFN1,
MGAT3, PPFIA3, HCN2, ATP8B2, ST8SIA2, EEF2KMT, FOXC2, MAFB, SOCS1, NUFIP1, CRY2, KCNIP2, ZNF202, UNC5C, GLRA1, CYLC1, ERF, AQP6, PPARA, HUNK, PCDHA10, RAD50, GNAT3, ZNF614, PITX3,
SEMA3D, CNTNAP3B, ITGB3, SLC5A1, EFNA4, PIK3R2, TP53AIP1, OTUD7B, GTPBP10, OPRM1, CNTN5, MATN1, LAMA1, TMEM238L, LOC646934, LOC257152, IGH, MAPK11, EXOC7, TTLL1, BCAP29, RBBP9, CCDC85B, HERC2, HOXA11,
ZMAT4, MKRN3, TNFRSF4, ATP2B3, URB1, CYP7B1, IDUA, DCAKD, ADCYAP1R1, CNIH3, RXFP3, IMPG2, NFKB2, BRSK2, DDX49, SLC1A4, FEM1B, GIPR, TOLLIP, GABRD, HOXB9, ASIC4, GPR50, TRD, PHAF1,
STAM2, SLC4A1, SMOX, C22orf31, NOS2, CD5L, DNAJC3, ACVR1B, HGC6.3, SLC6A11, MSH4, RBPJL, PGK2, GOLIM4, SPEF1, HOXD3, CDK5R1, MOS, RGR, SNAP25, NEUROG3, ADAMTS20, NR2F6, SLC16A8, TBC1D29P,
ACSL6, JAK3, NKX2-5, SPTBN4, IL26, ANGPT4, EGF, TSGA10, MAGEB3, KCNE1, MC1R, PIWIL2, JPH2, B3GALT5, PI4KB, MTNR1B, SGCD, RUNDC3A, MUC3A, APAF1, LINC02249, SLC25A42, LRRN2, SLC49A3, H4C8,
HOXA6, IGF2R, ALAS2, HEXA-AS1, RASGRP2, GRTP1, FAM90A1, FLJ13224, FOXB1, PCDHA3, NRXN2, CYP2R1, H4C7, PPEF1, NTN3, C14ORF56, NAT8B, TNNT2, VWA7, PLXNB2, CAPN11, TAF7L, P2RX2, LYZL6, ALG13,
OR7C1, CEACAM6, MYCNOS, PPIEL, PPP4R2, ZNF205-AS1, SPP1, FGF8, KCNC2, ABCB11, C5AR2, SYT5, FAM182B, BCL9, CYP2B6, PLEKHH3, IL1RN, GPR45, WNT8B, MMP16, MPL, GRM8, STMN3, CIB2, GRIK4,
GP5, LOC440792, GAN, DGKI, PCDHGA3, LRP12, ABTB2, PPY2P, WRNIP1, SPAG7, TBX10, KRT85, BABAM1, AMELX, ADAMTS13, HOXA2, NEU2, ADGRB2, GDNF, AKAP4, SPATA31C2, GUCA1B, KIF2A, PSPN, PPP4R4,
ZNF460, CACNA1F, WIZ, TTC38, LDAH, ADAM3A, GYPE, RUNX1, KCNIP1, LY6G6E, LOC400084, IGLV6-57, CTCF, TJP3, TRO, ZNF75D, CTNNA2, ZNF771, SATB2, LARGE1, PRDM16, LPAR4, VPS13D, PER2, PXDN,
IRGC, BRINP2, PSMD2, AOC4P, PRUNE1, F2RL3, CSTA, DNMT1, SSTR5, DNAJA3, MLL4, SP1, LRFN3, HAND2, SACK1E, QTMAN, ZZEF1, DLGAP2, APCS, NRG2, AZGP1P1, TMEM151B, FAM66D, HOXD9, GDAP1L1

Down-regulated or lower (300):
AAMDC, ABCD4, ACADS, ACTMAP, ADAMTSL4, ADARB2, ADGRE3, ADM, AGPAT3, AKAP10, ANGEL2, ANKRD34C, ANP32CP, ANXA11, ANXA2P3, APTX, ASIP, ATAD5, ATG2B, ATP11A, ATP6V1D, ATXN2L, AUNIP, AURKA, B9D1,
B9D2, BAZ1B, BEST1, BIN3-IT1, BMP8B, BNIP3, BRF1, BUB1, C13ORF41, C2CD3, CBLN1, CCDC30, CCN1, CCNB1, CCT8, CCZ1, CDC25C, CDC40, CDC7, CENPO, CEP162, CEP97, CHRNE, CLPX, CNNM3,
CNR2, CNTLN, COL19A1, COPS3, CPLANE1, CRYBA4, CSE1L, CSRP1, CTF1, CWF19L1, CXCR1, DBT, DDAH1, DDX27, DDX47, DENND4C, DENND6B, DGCR11, DHRS7B, DISC1, DLX4, DLX6, DMC1, DNAJB12, DNM1L,
E2F1, EDA, EEF1A1, EEF1G, EFCC1, EIF4H, EMC9, ESRRA, EWSR1, EXOC6B, EXOSC2, EYA3, EZH1, FAM186A, FAM76A, FANCA, FBXO38, FKBP15, FOXN1, FOXP3, GABRA6, GALK1, GAPDH, GGA2, GLE1,
GNL3LP1, GPATCH4, GPR107, GSTM5, GTF2A2, H1-6, H2AC4, H2AP, H2BC11, H3C3, H4C2, HBP1, HFE, HIPK3, HJURP, HMCES, HMGCL, HOXC11, HTR6, IFNA21, IFT56, IGFBP7, IL21, INO80D, INTS7,
IRAK4, ITGB1BP1, ITSN1, IVD, KCNA2, KCNMB2, KIF11, KIF1C, KIF24, KLHL18, KLHL28, KPLCE, KPNA1, KPNA6, KRT37, KSR1, LARP4B, LCOR, LINC00339, LOC100131510, LOC100287483, LRRC40, MAGOH2P, MAP2K7, MAP3K20,
MAP6D1, MBL1P, MED31, MEF2D, MGAT5, MICU1, MNX1, MOSPD2, MTNAP1, MTO1, NAGLU, NAT10, NCOR2, NDUFA9, NFATC1, NMT1, NOCT, NOS1, NPFFR1, NRF1, NSUN7, NT5M, NUDT7, NUP54, NYX,
OGFR, OR10H2, OR1A1, OR1D2, OR3A3, OSBPL10, PAAF1, PACS1, PADI3, PARN, PHTF1, PIK3R5, PKN2, PLCH1, POLD3, POMT1, PPIA, PPP4R1, PREX2, PRKACA, PRORP, PSMC3IP, PWP1, QPCTL, QRICH1,
RAB11FIP2, RAB30, RAD51, RASGRF1, RBM4, RECQL4, RECQL5, RERE, RFX3, RHEB, RHOBTB2, RND3, RNF8, RPL18, RPL19, RPL23A, RPL27, RPL32, RPL35A, RPL37, RPL39, RPL4, RPL41, RPL5, RPL6,
RPL7, RPL9, RPLP0, RPLP1, RPS10, RPS13, RPS15, RPS15A, RPS18, RPS23, RPS24, RPS27, RPS29, RPS3A, RPS4X, RPS6, S1PR4, SAA3P, SAMD4A, SARS2, SCCPDH, SDHAP1, SH2D3C, SHBG, SHMT1,
SIGLEC7, SIGLEC8, SIRPB1, SLC12A6, SLC1A6, SLC5A7, SLC9A7, SMAD9, SMARCD1, SNRNP35, SNX4, SOX15, STAU1, SUPT6H, TAAR5, TADA2A, TAOK2, TAPT1, TARDBP, TBC1D22A, TCL6, TFAP4, TFEB, TK2, TLR6,
TNFSF12, TOP3A, TPT1, TRAF2, TRAIP, TRAV8-3, TRMO, TTC12, TTLL5, TUBGCP3, UCP3, ULK2, ULK4, UPK3A, USP22, VAMP2, VPS53, WSCD2, YY2, ZC3H7B, ZNF277, ZNF410, ZNF451, ZNF510, ZNF638

Gene set: EPHB4 knockdown 96h HA1E
